# C18orf25

Organism: Homo sapiens
Source: CM4AI KOLF21J CRISPRi Gene Perturbation Atlas, Harmonizome

Up-regulated genes (272):
SOX12, GATA3, HIC1, KCNK2, LTB4R2, FAM178B, AIPL1, ZCRB1, HHEX, MT1M, TMEM86B, SYNE3, PEPD, RNASE1, HAL, CYRIA, JAGN1, OXGR1, MSMO1, KY, LOC124903317, SUN3, CYP4A22, DAPP1, RERGL,
TSNAXIP1, F7, YTHDC2, PODN, PLD6, NTPCR, PARP10, LLPH, TAS1R1, RNASE6, SLC2A9, CPSF4L, TSPAN32, VAMP8, SPINT2, ERICH5, LRRC56, TMEM132C, PDCD1LG2, LYPD5, SCRT1, LRRC32, PAN2, OSR2, PYDC1,
TLE7, SLC6A3, CARMIL1, USP13, B4GALT6, GMFG, MTMR3, VCX, MMP28, LOC124902436, SQOR, AMH, INCA1, SACK1A, SGCG, PRSS33, SLC36A3, CCL27, ZNF534, DDX4, KCND1, FXYD3, EGFLAM, NUPR1, TLCD1,
GCNT3, TRPV2, KIAA1586, PRSS22, AQP3, HSF5, VNN1, NHLRC4, CTRL, PCDH8, ZBED8L, CSAG3, CHMP1A, DCAF4L1, PEBP4, SLFN12L, CARD9, IL1R1, SC5D, ERVV-2, SLC33A1, CCDC57, PTPRN, C3, CLEC9A,
FREM3, ZNF396, STK3, SLC10A6, TM4SF19, SPDYC, RPL3L, OXER1, PROS1, LGALS14, HAMP, AKIRIN2, ZNRF1, FABP9, GNG5, OR2B6, TXLNB, GLT6D1, ATL1, TMEM217, ZAR1, ISG20L2, CCM2L, DNAJC5G, MEMO1,
CORO2A, BHMT, DNAJC12, TAS2R50, ITIH2, MRLN, CYP2E1, ZWILCH, SCD, MAGED4, CFAP91, TAS2R46, CFI, PKHD1L1, SLX1A, DUSP23, PACS2, LY6G5C, SMYD1, ERICH6, RBM24, NOS2, ARHGEF3, OR52N2, GOLGA8T,
MYOM3, ALOXE3, CABP7, CHST8, RSAD2, KCNA1, PLA2G5, CAMK2D, CERKL, C6orf118, DYNC1I2, SBSN, ASIC3, GOLGA6L7, ACTA1, MTTP, A4GALT, PLK3, GSTT2B, GFY, NOX3, CCNO, PAX7, HLX, KIF2C,
SLC14A1, OR2A1, LOC124903233, OLR1, PF4V1, CDCA3, TLR3, NWD2, MAP6, CTNNBL1, CNGA3, NAT2, AKAP13, THSD1, IL17REL, IRF5, AMELX, CXCL3, ADPRHL1, MX1, NXNL2, SYTL4, TGM4, C6orf58, PRKCA,
C1orf74, OR1R1, SLK, SLC18B1, MAG, CREG2, C2CD4A, STYXL2, OR56A3, NIN, TNIP3, OR2J3, ALDH18A1, LRRC36, CABCOCO1, TXNIP, KCNK13, KLHL21, FGF9, CCNB3, FBXL8, SLC10A1, KISS1, LRRC46, ABCA13,
TECPR2, NAA30, OPA1, SPATA20, ADAD2, POU6F2, TNFRSF10A, RFWD3, DUSP29, IGFBP5, SGK2, MRGPRX3, PAX3, ADAMTS18, TNF, ABCB11, PRPF3, CHADL, SYNGR4, EMP1, WBP2NL, KLHL5, TBC1D3B, FXYD2, SCARF1,
C1orf87, HSPA14, ZBTB45, FRMPD2, UBE2J1, KMO, TMIGD2, MS4A12, FAM221B, RUNX3, CALHM2, C20orf144, LGSN, CDK3, TMEM150B, MAPK11, PAK3, CNTNAP5, DRICH1, CNGB1, MORN5, AMER2
